Organism: Mus musculus
Source: Enrichr library RNAseq Automatic GEO Signatures Mouse
Set type: genes differentially expressed between conditions of a GEO RNA-seq study

Up-regulated or higher (250):
3830403N18Rik, AA623943, Abhd2, AC133095.2, AC140325.2, AC140325.3, AC140325.4, AC140365.1, AC163611.1, Acly, Acot7, Adad2, AF067063, Alyreffm15, Alyreffm16, Alyreffm17, Alyreffm2, Alyreffm3, Alyreffm4, Alyreffm5, Ankrd31, Apoh, Arg2, Arhgef18, Asz1,
AU022751, BB287469, BC061212, BC080695, BC080696, Calb2, Ccnb1ip1, Cdc5lrt8, Cdh19, Clvs1, Col6a5, Cox7b2, Ctag2l1, Cwc22rt6, Cyct, Cyp1b1, Cyp4a12b, Dazl, Dcaf8l, Dmrtb1, Dtx4, Duoxa2, Eif1ad10, Eif1ad11, Eif1ad13,
Eif1ad15, Eif1ad16, Eif1ad19, Eif1ad4, Eif1ad6, Eif1ad7, Elp3, Fam170b, Fkbp6, Flt4, Fmo1, Fthl17f, GM10040, Gm10297, Gm10693, GM11237, Gm11382, Gm1140, Gm11543, Gm11546, Gm12011, Gm12692, Gm13040, Gm14444, Gm14692,
Gm15085, Gm15091, Gm15107, Gm15127, Gm15128, Gm16570, Gm2011, Gm21033, Gm21034, Gm21036, GM21293, Gm3176, Gm4779, Gm4870, Gm5699, Gm6348, Gm6468, Gm7104, Gm7647, Gm773, Gm7957, Gm8701, Gm8711, Gm8723, Gm8802,
Gm9, Gm9343, GM9864, Gpat2, Gstp2, H2-K1, H2-M10.4, H2-T27, Hsf2bp, Ifi213, Igbp1b, IL1F9, Iqcm, Kif24, Krtap5-21, Krtap5-5, Lrrc8d, Ltbp4, Ly6k, Mael, Magea13, Magea8, Mageb10-ps, Mageb4, Mgl2,
Mnd1, Mov10l1, Msantd5f3, Msantd5f6, Msantd5f7, Msantd5f8, Neb, Nmur2, Noct, Nopchap1, Nxf3, Obox4-ps15, Obox4-ps16, Obox4-ps17, Obox4-ps19, Obox4-ps20, Obox4-ps21, Obox4-ps27, Obox4-ps28, Obox4-ps29, Or2ak4, Or7e165, Or7e166, Ott, Patj,
Phlda2, Pira2-ps2, Piwil2, Pld1, Pramel11, Pramel16, Pramel17, Pramel18, Pramel19, Pramel24, Pramel36, Pramel39-ps, Pramel3b, Pramel3c, Pramel3d, Pramel40, Pramel41, Pramel43, Pramel46, Pramel49, Pramel53, Prnp, Psg23, Ptprq, Pwwp4b,
Rab3gap1, Rec8, Rhox1, Rhox10, Rhox13, Rhox2a, Rhox2b, Rhox2c, Rhox2d, Rhox2e, Rhox2f, Rhox2g, Rhox2h, Rhox5, Rhox6, Rhox7-ps1, Rhox9, RP23-202K1.1, RP23-35L23.3, RP24-235N21.5, RP24-351P7.8, Rpl39l, Rps4l, Sectm1a, Serpinb1c,
Sgip1, Slc25a31, Slc38a6, Slco1a6, Stag3, Strc, Stx18, Tcp11l1, Tcstv1a, Tcstv1b, Tcstv2b, Tcstv2c, Tcstv3, Tcstv6b, Tex101, Tex13b, Tex19.1, Tex19.2, Tfpi, Tm9sf5, Tmem72, Tmem92, Trap1a, Tuba3a, Tuba3b,
Tulp4, Ulbp1, Usp17lb, Usp17ld, Usp17le, Vmn2r-ps11, Vmn2r15, Wdr31, Wdr49, Xlr, Xlr3a, Xlr3c, Xlr4b, Xlr4c, Xlr5b, Xlr5c, Zfhx4, Zfp1004, Zfp575, Zfp773, Zscan4a, Zscan4c, Zscan4d, Zscan4e, Zscan4f

Down-regulated or lower (250):
2610524H06Rik, 4930518I15Rik, Abca7, Abi3bp, AC139131.1, Actn3, Adamts9, Adamtsl3, Ajuba, AK010878, Alcam, Aldh1b1, Mak, Ankrd12, Anxa3, Arhgap6, As3mt, Atp1a2, Atp2b4, AW551984, Bbx, BC003965, BC034090, Bcl2, Bmper,
Bnc2, Btg1, C1qtnf12, C1qtnf7, Cacna2d1, Calhm2, Caml, Ccdc186, Cd302, Cdh11, Cdo1, Celf3, Celsr2, Cfi, Cftr, Cgnl1, Chchd7, Cited1, Clk1, Cmtm5, Cnot6l, Col9a1, Colec12, Colq, Cped1,
Crybg3, Csdc2, Cspg4, Csrp2, Ctdspl, Ctsf, Ctsz, Cxcl12, Cysltr1, Dagla, Dclk1, Ddah1, Dmd, Dnmt1, Dock9, Dpm1, Dram2, Dtx3, Dync1i1, Dynlt1c, Eda, Elovl2, Nbl1, Epb41l5, Fgf10,
Foxc1, Foxc2, Frzb, Gga1, Git2, Gja1, Gm10819, Gm14472, Gm15712, Gm6733, Gpc6, Grb10, Grhl1, Gsto1, Gypc, Hapln3, Heph, Hnrnpdl, Hoxa10, Hoxa3, Hoxa5, Hoxa9, Hoxb3, Hoxc10, Hoxc5,
Hoxc6, Hoxc8, Hoxc9, Hoxd10, Hoxd11, Hoxd4, Hsd17b14, Igf1r, Igf2, Igfbp4, Igsf8, Ikbip, Ing4, Inpp4a, Itih2, Itih5, Kank1, Kank2, Kcnk2, Klc2, Klf3, Lats2, Leng8, Lifr, Lmo4,
Lmx1b, Lrfn4, Lrp1, Lrrc4c, Lrrn1, Lsp1, Maf, Mafb, Magee1, Man1a, Map3k1, Mapkapk2, Meox2, Mgam, Mgat3, Mgst1, Mia2, Micu1, Mkx, Mob3c, Mocs2, Mpped2, Mrc2, Naaa, Nanp,
Ndnf, Nfkb1, Nkain3, Nphp3, Nphs2, Nr2f2, Nr3c1, Nrip2, Nsdhl, Ogfrl1, Olfml2a, Otulinl, P4ha3, Pcp4, Pde9a, Pgm1, Phf12, Plcb4, Plekhg2, Plin3, Plpp3, Plxdc2, Ppm1k, Prkce, Prps2,
Prxl2a, Pwwp3b, R3hdml, Rab3il1, Rag2, Rai2, Rbbp7, Rcor3, Rdh10, Reep2, Retsat, Rgs2, Rit2, Rnf166, Satb1, Schip1, Scn2b, Scrn1, Scube3, Sdk2, Sf3a2, Sfmbt2, Sgcd, Sh2d4a, Sh2d7,
Sh3bp1, Shisa3, Slc22a17, Slc26a7, Slc2a4rg-ps, Sat2, Slc6a9, Slit2, Smim10l1, Snai2, Snap91, Socs2, Sod2, Spry3, Stk26, Sulf2, Tac2, TAZ, Tcf7l2, Tenm3, Tmem100, Tmem106c, Tnrc18, Tns2, Tpm2,
Tril, Trim8, Tsc22d4, Ttc28, Tulp3, Txndc15, Ube2d2b, Usp40, Vit, Vtn, Wnk4, Wt1, Yaf2, Ypel5, Zbtb1, Zbtb16, Zfas1, Zfp263, Zfp281, Zfp608, Zfp689, Zfp874a, Zfyve21, Zim1, Zkscan3

Set: Methylation Nephron Progenitor Renewal GSE94089 1
Study: GSE94089
